Organism: Mus musculus
Source: Enrichr library RNAseq Automatic GEO Signatures Mouse
Set type: genes differentially expressed between conditions of a GEO RNA-seq study

Up-regulated or higher (250):
6030458C11Rik, Aak1, Abcb10, Abcb6, Abcg4, Abhd4, Abi1, Ache, Aco1, Actn4, Adam10, Add2, Add3, Adipor1, Aff1, Agfg1, Alad, Alas2, Ampd3, Ank1, Apeh, Aqp3, Arel1, Arhgap23, Arhgdig,
Arhgef40, Arrb1, Dok1, Asap1, Atg4d, Atg9a, Atosb, Atp1b2, Atp2b4, Atp6v0a1, Atp6v1d, Atp8a1, Bach1, Bltp3a, Blvrb, Brpf3, Btn1a1, Ca2, Cabin1, Cat, Ccdc6, Ccdc88c, Ccnd3, Cd24a, Cdc25b,
Cdc6, Cep164, Chst11, Chsy1, Cited4, Clcn3, Cmas, Cnppd1, Col18a1, Cpeb4, Cpox, Crat, Ctnna1, Ctsb, Daam1, Dck, Dctn6, Ddt, Degs1, Cit, Dhrs11, Dnajb2, Eaf1, Ehd1, Eif1ad6,
Eif2ak1, Eif5b, Ell2, Epb41, Epn1, Ermap, Esd, Esr1, Fam117a, Fam78a, Fech, Foxo3, Frs2, Fryl, Gabarap, Gata1, Gcdh, Gga2, Glipr2, Glrx5, Gmpr, Gna13, Gnas, Gnpda1, Gpcpd1,
Grina, Gse1, Gtpbp2, Gucd1, Gypa, Gypc, Hagh, Hba-a1, Hba-a2, Hbb-bs, Ppox, Hebp1, Hectd4, Herc1, Hic2, Hipk1, Hipk2, Hk1, Hmbs, Hycc1, Igf1r, Il9r, Itpr2, Jmy, Kel,
Mpp1, Klf1, Klf13, Lmna, Lmo2, Lpin2, Mafk, Mavs, Med13l, Mff, Mical3, Micall2, Mindy2, Mknk1, Mllt3, Mppe1, Mpst, Mrm1, Mtfr1, Mthfr, Mtss1, Mvb12b, Ncoa4-ps, Ncoa7, Nfatc2ip,
Nmnat3, Noct, Npc2, Nrip3, Nsmaf, Nt5c3, Nucb1, Nudt9, Ormdl3, Pacs2, Pcgf3, Pfkfb4, Pheta2, Picalm, Pigq, Pim1, Pklr, Plekho2, Pnpo, Ppp1r15a, Ppp1r15b, Prdx2, Prkab1, Prr13, Ptdss2,
Ptpa, Pycr2, Rab18, Rab3il1, Rab8b, Ranbp10, Reep5, Renbp, Retreg2, Rhag, RP24-560O24.2, Sack1d, Samd14, Sec11c, Sgsm3, Slc16a10, Slc16a6, Slc20a1, Slc22a23, Slc25a21, Slc25a37, Slc25a38, Slc25a51, Slc30a1, Slc30a10,
Slc39a8, Slc43a3, Slc46a3, Slc4a1, Slc6a9, Slc9a1, Smap2, Smim1, Snrnp25, Soat2, Spns2, Spta1, Sptb, Add1, Srxn1, St3gal2, St3gal5, Stom, Sun1, Sun2, Susd6, Tbc1d24, Tent5c, Tfrc, Tmcc2,
Tmem131, Tmem14c, Tmx1, Trak2, Trim10, Trim56, Tspan14, Tspan33, Tuba4a, Uba7, Ube2h, Ube2j1, Ube2l6, Ubr4, Ubxn4, Ucp2, Ufsp1, Urod, Uros, Usp32, Usp4, Wbp2, Wdr26, Zc3hav1, Zfand6

Down-regulated or lower (250):
Arhgef25, Lrp8, Eml3, Bzw2, Heatr1, Prpf19, Hells, Syncrip, Trim28, Tuba1b, Rec8, Kat2a, Shmt1, Sh3bp1, Lasp1, Cdv3, Calr, Scd2, Cnnm1, Ipo5, Ptcd3, Rrp1b, Uck2, Arhgef10l, Slc41a3,
Ccnd2, Myo1g, Hsp90ab1, Fut8, Itpr1, Asph, Sinhcaf, Ptpn6, Kpnb1, Polr1b, Pip4k2b, Npepl1, Stat5a, Cdca7, Rrs1, Naa10, Lyar, Cmtm7, Tfr2, Nucleolin, Ppat, Slc29a1, Prmt1, Spred1, Hmga1,
Hoxc5, Nherf1, Adgre5, Timm8a1, Utp4, ADSS, Rnd2, Mthfd1, Mmp14, Gnl1, Adi1, Eif5a, Samhd1, Maz, Cluh, Trim35, Bri3bp, Ttll4, Tomm5, Impdh2, Npm1, Slc48a1, Mt2, Abhd11, Phb2,
Mybbp1a, Arhgap9, Ctse, Sox12, Entpd5, Mt1, Nab2, Rsl24d1, Treml2, Mat2a, Rbm43, Rcc1, Nup205, Ly75, Def6, Lgals9, Ttc7, Tufm, Cd44, Fabp5, Wdr12, Flna, Cacybp, Ak3, Dcun1d4,
Nsun2, Plp2, Ywhaz, Golm1, Myb, Calm3, Map4, Dhx33, Elovl6, Hmga1b, Zfp652, Grwd1, Nop2, Dnajc2, Gm6166, Slc19a1, Rasa1, Iqgap1, Dkc1, Tagln2, Pa2g4, Nolc1, Pfas, Noc2l, Tmem44,
Wdr43, Ddx18, Acap1, Slc30a2, Tnpo1, Set, Cmah, Slc25a4, C1qbp, Ppm1f, E2f4, Phb1, Cd59b, Wdr3, Nopchap1, Hspd1, Usp36, Sphk1, Cad, Ydjc, Idh2, Fpgs, Git1, Kit, Smyd5,
Ruvbl2, Cfl1, Isyna1, Pgam1, Podxl, Ankrd13a, Gart, Mbtd1, Mical1, Hhex, Ddx21, Idh3a, Xpo5, Plec, Arl15, Ca1, Ahcyl, Susd1, Ugcg, Limd2, Acsl3, Septin9, Apbb1ip, Rpn1, AC149090.1,
Arl14ep, Pdcd11, Chd4, Fth1, Parp1, Pck2, Fbl, Macroh2a1, Wdr77, Atp13a3, Abca1, Lyl1, Gfpt1, Tomm70a, Akr1c13, Mthfd1l, Spred2, Casp3, Tnfaip2, Trap1, Ripor1, Rbbp7, Lmnb1, Ppif, Srm,
Grik5, Vav1, Slc16a1, Npm3, Arhgap39, Arap3, Spn, Acsl5, Grb2, Snu13, Nedd4, Nefh, Nat10, Eif1a, Ptpn7, Tcof1, Mrpl12, Hsp90aa1, Nrros, Timcc, 2410002F23Rik, Hspa4, Mdn1, Stard8, Chd3,
Sms, Nifk, Sigmar1, Atic, Tmem9, Urb1, Ehmt2, Adgrl1, Igf2bp3, Wdr75, Skp2, Tspan4, Nme2, Gata2, Coro2a, Psph, Unc13d, Mylk3, Nr3c1, Got2, Msn, Rsl1d1, Prmt2ip, Cbfb, Txndc5

Gene set: O-Glcnac Fate Decisions Hematopoiesis GSE122104 1
Study: GSE122104
